EGFL7
Homo sapiens, CM4AI KOLF21J CRISPRi Gene Perturbation Atlas, Harmonizome

Up-regulated genes (181):
TAS2R41, NNMT, SPATA31C2, SERPINA10, TAT, DSG1, KCNK16, OXER1, ART1, AQP6, MAJIN, SIGLEC7, KLK5, ARL4D, DAPL1, CIMIP4, GCSAM, TECRL, OR52P1, METTL21C, UGT1A4, ACLY, DPRX, AQP7, VCX3A,
P2RY2, TPH1, ZNF329, CSMD3, SLC45A2, DSG3, AMER3, ZCRB1, CHRND, SLC22A13, SELPLG, CREB3L3, SMIM23, HBM, BSND, SASH3, PRB1, IGF2, IL10RA, RIMBP3C, SLC22A11, IPCEF1, RABGAP1L, TTC24, FANCI,
SERPINB3, FCN1, CEACAM21, TAS2R50, ALOX5AP, MTPN, MAGEH1, LIPF, BTBD19, TMPRSS11A, SRGN, CYP4F12, ZKSCAN4, CD84, SPEGNB, GRIA2, RRAD, TJAP1, PADI4, ESAM, HOOK1, SFTPB, OR52N1, LRP10, GEN1,
DNAJB12, TPRX1, HOPX, CPO, DNAI7, OR2A1, C2CD4A, CXorf58, LPAR5, IL36B, THOC6, LY6H, SOST, CRTAM, MROH5, SIX6, TMEM121, RHEX, SKA2, F5, SEC31A, CFHR4, TEX12, CYP2A13, CARD9,
UROC1, AKNA, RGS7, ROPN1L, DBX2, APLNR, LYZL1, TAGAP, KBTBD3, PTH, CEACAM8, LYST, MEPE, CTSS, ARHGAP6, SKAP2, ZFP37, RBP3, TMPRSS13, ARHGEF15, PF4V1, MRLN, SLC9A3, KCNV1, COL19A1,
DMRTC2, SMG5, PPM1H, CTRC, H2BC12L, NAT8, HAT1, NOMO2, ZNF358, CDH5, CBY2, AP3B1, PCDHB3, ANKRD33, SULT1C3, ASAP2, HORMAD1, RGL3, CYP26B1, ZNF534, UGT2A1, CLDN22, IL4, EPB42, SAMD11,
FDX2, GNAT1, TEKT1, FAP, WDR46, MYH13, OR2F2, MINAR2, TMEM229A, ANGPTL5, PTPN11, PRSS54, GOLGA8Q, DRC1, C1QL4, FAT3, SPDYE11, KRTAP21-2, LY96, TAS2R42, BTNL9, COX7B2, COMP, HEMGN, WDR87,
CARD16, ACY3, DEFB107B, CXCR6, TP53RK, S100Z
